Rna-Seq Data GSE119380 2
Mus musculus, Enrichr library RNAseq Automatic GEO Signatures Mouse

Study: GSE119380
Set type: genes differentially expressed between conditions of a GEO RNA-seq study

Up-regulated or higher (250):
Abca1, Abcc1, Abcc4, Abcc5, Acod1, Acp5, Acsl1, Acsl5, Acvr1b, Adgrl2, Adora2b, Agtrap, Ak4, Alas1, Anpep, Arg1, Arhgap31, Arhgef3, Arl1, Ass1, Atp2b4, Atp6v1e1, Bcl2a1b, Bcl2a1d, Bhlhe40,
Birc3, Bnip3, Bst1, Carmil1, Cat, Cav1, Ccl22, Ccl3, Ccl4, Ccl5, Ccl9, Ccr1, Cd14, Cd274, Cd33, Cd40, Cd44, Cd82, Cemip2, Cers6, Cfb, Cflar, Ckap2l, Clec4d, Clec4e,
Clec4n, Clec5a, Clec7a, Clmp, Col18a1, Col4a1, Col4a2, Coxfa4l3, Csf2rb, Cxcl10, Cxcl2, Cxcl3, Cybb, Denr, Dnajc10, Dram1, Dst, Dusp16, Eaf1, Eeig2, Egln1, Ero1a, Esd, Ets2, F11r,
Fcgr2b, Fgr, Flnb, Flrt3, Fmnl2, Fosl2, Fpr2, Gas7, Gbp2, Gbp3, Gbp5, Gbp7, Gch1, Gclm, Gk, Gm15280, Gpc1, Gpr84, Gsap, Gsr, Gys1, Hcar2, Hck, Hif1a, Hivep3,
Hk1, Hk2, Hmgcr, Hmox1, Hvcn1, Icam1, Ier3, Ift57, Igsf6, Il17ra, Il1a, Il1b, Il1rn, Irak3, Itga4, Itgal, Itgax, Jak2, Jdp2, Kctd12, Kdm6b, Kmt5a, Lamc1, Lcp2, Ldlr,
Lrrc8d, Lztfl1, Malt1, Map4k4, Mapkapk2, Marchf1, Met, Mfap3l, Mmp12, Mmp13, Mt1, Mt2, Myadm, N4bp1, Naip2, Ncf2, Nfkb1, Nfkb2, Nfkbia, Nfkbie, Nfkbiz, Nlrp3, Nos2, Notch2, Nrp2,
Orai2, Osm, Pag1, Pde2a, Pde4b, Pdpn, Pfkfb3, Pfkl, Pgam1, Phlda1, Pid1, Pik3r6, Pilra, Pim1, Pla2g7, Plaur, Plek, Ppp1r12b, Prdx1, Prkar2b, Prkcd, Procr, Psma6, Pstpip2, Ptges,
Ptgs2, Ptpn12, Ptpre, Ptprj, Rab11fip1, Rab32, Ralgds, Rhbdf2, Rhoq, Rilpl2, Rassf4, Rnf149, RP24-560O24.2, Rps2-ps10, Saa3, Sdc1, Sdc4, Sema3c, Sema4a, Sla, Serpine1, Spp1, Sipa1l1, Slc16a3, Slc20a1,
Gda, Slc25a37, Slc2a1, Slc31a1, Slc31a2, Slc39a14, Slc44a1, Slc7a11, Slc7a2, Slco3a1, Slco4a1, Smox, Smpdl3b, Snx10, Snx18, Socs3, Sod2, Spata13, Src, Srgn, Srxn1, St3gal3, St7, Stat3, Stk40,
Syk, Tarm1, Tes, Tet2, Tfec, Thbs1, Tifab, Tlr2, Tma16, Tmem170b, Tnc, Tnf, Tnfaip2, Tnfaip3, Tnfrsf1b, Tnip1, Traf1, Trem1, Ttc39c, Txnrd1, Uck2, Vcan, Vegfa, Vegfc, Zc3h12a

Down-regulated or lower (250):
2900026A02Rik, Abcc3, Abcg1, Abhd12, Acox3, Actb, Actg1, Adam8, Adap2, Ahsa1, Aif1, Angptl2, Ap1b1, Ap1s2, Apobec1, Apoe, Arhgap19, Arhgap45, Arl11, Asph, Atp6v0a1, Atp8a1, B4galt6, Basp1, BC005537,
Bcar3, Bcl2l1, Bltp2, Bst2, C1qa, C1qb, C1qc, C3ar1, Cacna1a, Cadm1, Camk1, Camk2d, Ccnd1, Cd180, Cd300ld3, Cd5l, Cd68, Cd72, Cd84, Cd93, Cdk14, Cdt1, Celf2, Ckb, Coro1a,
Coro2a, Cotl1, Cspg4, Ctsb, Cttnbp2nl, Cxcr4, Dab2, Daglb, Dhrs3, Dnmt1, Dnmt3a, Dock2, Ehd4, Eid1, Elmo1, Emp1, Enc1, Endod1, Etv5, Evi2a, Evi2b, Fabp5, Fads1, Fblim1, Fcgr1,
Fcrl2, Fgd2, Fgl2, Folr2, Frmd4b, Rufy3, Galc, Gas6, Gatm, Gcnt1, Gdpd5, Gla, Glipr1, Gm5431, Gna12, Gnpda1, Gpnmb, Gpr183, Gpr65, H2-T23, Hacd4, Hexa, Hip1, Hmga1, Hpgds,
Ifi208, Ifi213, Ifi27l2a, Igf1, Inppl1, Irag2, Irf7, Itga6, Itgb5, Itm2b, Ivns1abp, Jmjd1c, Kcnk13, Kcnn4, Lair1, Ldlrap1, Lfng, Lgals1, Lgmn, Lima1, Limd2, Lipa, Lmo2, Lpl, Lpxn,
Ly6a, Ly86, Man1c1, Map3k9, Map4k3, Mbnl1, Mcm2, Mcm6, Mef2c, Mertk, Mfsd6, Mocos, Mpeg1, Mrc1, Ms4a14, Ms4a6b, Ms4a7, Psap, Mtmr10, Mtss1, Mylip, Nav1, Nav2, Ncapg2, Nceh1,
Nfatc2, Nfxl1, Nlrp1b, Nrp1, Nrros, Nsd2, Olfml3, Ophn1, Otulinl, Pald1, Parp1, Pcna, Pcp4l1, Pdlim5, Pdxk, Pea15a, Pgap6, Phka2, Pla2g15, Plau, Plekho1, Plk2, Pltp, Plxdc1, Plxna2,
Plxnb2, Plxnc1, Pparg, Prkacb, Cap1, Tep1, Ptpn18, Ptpra, Pmp22, Rab3il1, Rab7b, Rap2a, Rapgef5, Rasgef1b, Rassf2, Rcbtb2, Rgs1, Rgs10, Rgs2, Rnase4, Rnasel, Rnf150, Rtn4, S1pr1, S1pr2,
Sack1f, Scamp5, Sdc3, Selenop, Serpinb6a, Sesn1, Siglec1, Slamf9, Slc12a7, Slc27a1, Slc37a2, Slc6a6, Lat2, Slc9a9, Snx24, Snx5, Snx8, Xdh, Speg, Srgap2, St6gal1, Stard9, Steap3, Sting1, Syne1,
Syngr1, Tbl1x, Tent5c, Tgfbr1, Tgfbr2, Timp2, Tle1, Tlr13, Tm6sf1, Tmcc3, Tmem106a, Tmem86a, Tnfrsf11a, Tnfsf12, Trem2, Trf, Ttc7, Txnip, Vipas39, Vwa5a, Wnk1, Wwp1, Zc3h12d, Zfp36l1, Zranb3
